# NSUN3

Organism: Homo sapiens
Source: CM4AI KOLF21J CRISPRi Gene Perturbation Atlas, Harmonizome

Up-regulated genes (230):
ABCC11 ABHD16B ACOT12 ACRV1 ACSM1 ADARB1 ADCY8 ADGRF5 ADGRG3 AIG1 AKNAD1 ALDH3B1 ALMS1 ANXA13 APOBEC1 APOBEC2 APOE ARG1 ARHGAP40 ARHGEF38 ARMH2 ASCL2 C17orf113 C2CD4A CAND2
CCDC198 CCDC51 CCR4 CD177 CD3D CD68 CD70 CD8A CEACAM20 CFH CHRM4 CLCNKA COL4A6 CPB1 CRACDL CSH2 CSNK1E CYLC1 CYP26C1 CYP3A4 DEFB108B DEFB131B DEGS2 DGAT2L6 DHRS7C
DKK2 DLX3 DNAH11 DNAJC5G DPPA3 DSG1 DUSP9 DYNAP EBF3 ECT2 EGFLAM EIF2B5 ELSPBP1 ENC1 ENTPD3 EQTN ERICH4 EXOC3L4 F2RL2 FAIM2 FAM117A FAM162A FCMR FGR FIZ1
FUBP1 FUNDC2 GAL3ST1 GAL3ST2 GATB GJB4 GMNC GNPTG GOLGA6B GOLGA8K GSTT2B H2BW2 H3-7 H3C3 H4C12 HBD HBZ HCRTR1 HCRTR2 HEATR9 HSD17B6 IER5L IL37 INSYN1 KCNIP4
KHDC3L KIF13B KLHDC1 KRTAP13-4 L3MBTL4 LAMP5 LCN1 LCN15 LECT2 LILRA6 LIMS2 LITAFD LPAR5 LPIN3 LRIT3 LRRC55 LRRTM3 LSMEM1 LY6H LYVE1 MADD MAGEA12 MAMLD1 MANF MEIS3
MESP1 MGAT4D MMP12 MRGPRF MSMP MUC5B MYH4 NDRG1 NDUFAF1 NFIX NPIPA7 NPIPB9 NRN1 NSF NSUN7 NTN5 NTNG2 NYX OCM OPN5 OXNAD1 PBOV1 PCDHA2 PCDHA7 PCDHGA11
PCDHGA12 PDGFC PER2 PICK1 PIWIL1 PLPP4 PPP1R3A PRIMA1 PRR18 PRSS54 PSKH2 PSORS1C1 PTH1R PVRIG PXT1 RALGDS RASSF6 RDH16 REP15 RGS4 RHBDL2 RLF RNASE10 RNASEL RNF34
ROBO4 RRH RUFY4 S100G S1PR1 SCARA5 SCGB3A1 SCYL2 SEPTIN4 SGCA SGK2 SH3TC1 SH3TC2 SIX3 SLC12A3 SLC16A6 SLC45A2 SLC6A20 SLITRK6 SLX1A SNAI2 SNX7 SOWAHB SPMIP1 SPRYD3
TAS2R30 TAS2R43 TAS2R60 TBC1D28 TCP11X2 TEKTL1 TG THSD4 TMEM156 TMEM176B TMEM186 TMEM213 TMEM31 TMEM79 TNFRSF6B TNFRSF9 TOX2 TRPM8 TRPV3 TTC32 TTC39B TYRP1 UTS2R VSTM1 VSTM5
XCL1 ZAP70 ZNF135 ZNF699 ZNF843
